Gene list: TGFB3
Species: Homo sapiens
Database: Harmonizome dataset LINCS L1000 CMAP CRISPR Knockout Consensus Signatures
Description: transforming growth factor, beta 3. This gene encodes a member of the TGF-beta family of proteins. The encoded protein is secreted and is involved in embryogenesis and cell differentiation. Defects in this gene are a cause of familial arrhythmogenic right ventricular dysplasia 1. [provided by RefSeq, Mar 2009] (NCBI Entrez Gene Database, 7043)
Link: https://ncbi.nlm.nih.gov/gene/7043
Set type: gene perturbation
Association: gene-gene associations by differential expression of gene A following perturbation of gene B
Measurement: gene expression by L1000 assay

Increased expression (250):
PUF60, USP7, GNAS, MCOLN1, POLG2, SCD, ST6GALNAC2, PIK3R1, COMP, C1S, GLOD4, NRCAM, CP, C1R, LGR5, VCAM1, APOD, FAR2, LEFTY1, SERPINF1, C8orf33, CIAO3, HTRA1, TGFBI, SLC6A15,
FABP4, LCP1, SPON1, TUBB6, CYC1, MSX1, CEACAM7, LYVE1, TFF3, GGH, COL11A1, THBS1, ADH1B, TUBB2A, SPINK2, SNX11, MARCKS, A2M, ZDHHC6, UGT2B17, SCGB2A2, GPM6B, S100B, BEX3, PTCH1,
SMAD2, AQP9, FADS1, GOLGA8A, INHBA, NNMT, ASPN, SLC39A14, GLUL, FCGR3B, TYRP1, BGN, AEBP1, FXYD6, EIF5A, COL10A1, RPA3, ERAP2, ZG16, FUS, ARPC1B, HNRNPL, TATDN2, DCT, IGFBP5,
SRSF1, MAB21L2, MIA, FAM30A, CD163, PALLD, COPZ2, FDPS, DHFR, MFAP2, CCNB1, ARHGEF40, CDC45, ISLR, SYBU, ALOX15B, GOLIM4, ELP5, PLP1, PRSS21, SDC2, AURKB, HSD11B1, MAP1A, LCK,
SORL1, PTDSS1, PDLIM2, ITPR3, PLTP, GATA3, SLC26A3, DDR2, CLCA1, RARRES2, SLC26A2, C1QB, SCRG1, MAP2K6, CD59, CEL, NDUFB8, FABP7, CD8A, SLC46A3, MFAP5, ACP6, TBC1D2B, LSS, CARMIL1,
PLK1, DEXI, RAPSN, IL13RA2, NDRG2, CCL21, TRMT2B, CASP2, NRN1, ADORA3, DPYSL3, DNASE1L3, CTSK, CARHSP1, CEBPA, HOXB7, RELN, DSP, GAS7, CD3G, CD99, DDHD2, GSTO1, MARCO, SEM1,
THBS2, PNMA8A, MINDY1, DDX39A, STAB1, NUTF2, QPRT, C1QTNF3, SELL, MYH11, ENO2, PRKCQ, TCF7, STT3A, MMP10, PSAT1, CDO1, AKR1C2, DYNC1I1, SLC10A1, PFN2, SELENOP, CBR3, COL6A1, TPGS2,
LRRC15, MMP9, SNCA, RNF125, PRIM1, COL6A2, SV2B, MBD2, EGR3, UBE2S, HMG20B, SPR, HMGN5, CRIP2, TOX, BCL2A1, ACOT7, ACTA2, P2RX5, ADA, NR1I2, MMP7, PIGZ, RARRES1, DCTPP1,
RPS6KA1, ANP32B, LZTFL1, HDGF, SRSF5, SLC39A4, TCEAL9, NME1, GSR, GINS2, CDH17, SPIN1, ZW10, EIF2S3, CYP27A1, EIF2AK2, SQLE, LIG1, SREBF1, TYR, SLC45A2, CEACAM5, PGAM1, TIMP3, SLCO2B1,
KIFC1, FASN, UGT2B28, CXCL1, RAP2A, AKR1C1, COL7A1, DSTN, SPARC, VKORC1, PKD1P1, CD84, MPPED2, BDH1, NOX1, SEMA3C, GPA33, PIR, ANGPT1, SLPI, DUSP2, ANKRD11, GAL, ABCA8, ACKR1

Decreased expression (250):
RNF128, TACSTD2, RBM47, PPP1R3C, SERPINI1, VAMP8, IL1RN, ARHGEF3, KCNJ16, SERPINB2, SDC4, GALC, SULT1C2, NT5E, DUSP5, CDH1, TBC1D9, ARHGAP29, MTCL1, TGFA, DPP4, GALNT3, CTNND1, ARHGEF12, PEG10,
KRT13, PLIN2, BAG3, IGF2BP3, KCNJ15, MEIS2, CDC42EP3, RCAN2, GATM, AKR7A2, PBX3, SLC4A4, PLK2, IRF7, CKM, NR4A2, PHLDA1, TRIB2, PCSK1N, SPRR3, PTK2, PDZK1, CARD10, TNFSF10, CXCL11,
TTN, GSTA1, ISG15, CD93, RRAS2, CYP4B1, DDAH1, CPE, SPRY2, NACC2, SH3YL1, ARG2, ENPEP, FNBP1L, LGALS2, NELL1, EHD3, SYNGR3, PARP12, MYOF, MYRF, CPB1, TNNC2, DENND5A, DNAJB4,
RGS5, MYBPC2, TAOK3, ACP3, FLRT3, COL4A3, GCH1, STC1, ALDOB, MGAM, PTGER4, ATP2B1, LYN, SPINK1, PEG3, PTPRG, LRP2, TBX3, KCNJ2, SPATS2L, TSPAN13, SERPINB1, CDS1, F2RL1, SPRY1,
SGK1, SLCO4C1, SMPDL3A, HIC2, FRY, KLHL41, CD55, ADGRG6, MPZL2, WSB1, ARHGAP6, AZGP1, TGM1, MYL6B, PDLIM5, TSPAN12, SNAPC1, MYL1, CD86, PAK1, MB, LY96, TM4SF1, ANXA3, GGT1,
CD74, TYMP, TLK2, SAV1, SGPP1, BAZ2B, IRF9, TNNI2, ZNF140, LIMA1, CERK, SNX10, MICALL1, CHST15, NRIP3, LDB3, BMP2, IFIT1, ADGRF5, HSPB8, CITED2, CNTN1, TJP2, QSOX1, ANXA10,
FBXL5, KL, ZNF331, MLPH, DEFB1, DAP, ADIRF, GPRC5C, GBP1, MALL, AHCYL1, CTSH, PFKM, CLDN10, PYGM, PKM, CLCN4, AHR, ATP2A1, FLT1, LPAR6, H2BC5, KANK1, TFAP2C, FRMD4B,
PODXL, KCTD12, CXCL9, DOCK9, MGST2, WWC1, EVI2A, JUP, TNNI1, GPR65, CYCS, AUTS2, LAMP2, CACNA2D3, NBEA, PTPRE, MICAL1, MAST4, MX2, EPB41L3, RNF19B, CALB1, COL9A2, ERLIN2, PPP1R15A,
ID1, RGCC, GATA6, ARNT2, AQP5, MYH2, MX1, LYPD1, MID1IP1, MYL11, OAS1, TCL1A, PTER, CD40, SNHG14, SOBP, SPINT1, MGAT2, PTN, COXFA4L2, CDH5, MYL2, P3H2, TAX1BP1, ELMO3,
KCNAB1, GSDME, TACC2, STC2, KLK11, ZFPM2, TPTE, HMGN3, CRABP2, ZFP36, FOSL2, MSLN, ARHGEF28, ASXL2, GNS, MCTP1, AGT, ZDHHC11, TRAK1, DHRS7, PPARG, MTMR11, EPB41L1, ATP2A2, MYO6
